# CPC006 HEPG2 6H-cyclosporine-10.0

Organism: Homo sapiens
Source: Enrichr library LINCS L1000 Chem Pert
Set type: genes differentially expressed after treatment with a drug or compound
Resource: https://clue.io/

Up-regulated or higher (58):
- ACSF2 (acyl-CoA synthetase family member 2)
- ACTN2 (actinin alpha 2)
- ADH5 (alcohol dehydrogenase 5 (class III), chi polypeptide)
- AK2 (adenylate kinase 2)
- ASB4 (ankyrin repeat and SOCS box containing 4)
- ASRGL1 (asparaginase and isoaspartyl peptidase 1)
- ATP11B (ATPase phospholipid transporting 11B (putative))
- BATF (basic leucine zipper ATF-like transcription factor)
- BAZ2A (bromodomain adjacent to zinc finger domain 2A)
- BMP8A (bone morphogenetic protein 8a)
- BUB1 (BUB1 mitotic checkpoint serine/threonine kinase)
- C5 (complement C5)
- CCDC144A (coiled-coil domain containing 144A)
- CCL18 (C-C motif chemokine ligand 18)
- CD4 (CD4 molecule)
- CDH3 (cadherin 3)
- CHN2 (chimerin 2)
- CLEC7A (C-type lectin domain containing 7A)
- CLN5 (CLN5 lysosomal BMP synthase)
- CNPY2 (canopy FGF signaling regulator 2)
- CPA2 (carboxypeptidase A2)
- CREM (cAMP responsive element modulator)
- CROCC (ciliary rootlet coiled-coil, rootletin)
- DEFB1 (defensin beta 1)
- DKK3 (dickkopf Wnt signaling pathway inhibitor 3)
- DNAH9 (dynein axonemal heavy chain 9)
- DPF2 (double PHD fingers 2)
- DSG2 (desmoglein 2)
- EDA2R (ectodysplasin A2 receptor)
- EIF5A (eukaryotic translation initiation factor 5A)
- ENTPD1 (ectonucleoside triphosphate diphosphohydrolase 1)
- EPN2 (epsin 2)
- ERMP1 (endoplasmic reticulum metallopeptidase 1)
- FAM149B1 (family with sequence similarity 149 member B1)
- FBXW10B (F-box and WD repeat domain containing 10B)
- FGFR4 (fibroblast growth factor receptor 4)
- FRS3 (fibroblast growth factor receptor substrate 3)
- HBEGF (heparin binding EGF like growth factor)
- IDE (insulin degrading enzyme)
- JUN (Jun proto-oncogene, AP-1 transcription factor subunit)
- LILRA6 (leukocyte immunoglobulin like receptor A6)
- NQO2 (N-ribosyldihydronicotinamide:quinone dehydrogenase 2)
- NUBP2 (NUBP iron-sulfur cluster assembly factor 2, cytosolic)
- OXA1L (OXA1L mitochondrial inner membrane insertase)
- PLXNA1 (plexin A1)
- PPP1R14B (protein phosphatase 1 regulatory inhibitor subunit 14B)
- PPP2R5D (protein phosphatase 2 regulatory subunit B'delta)
- PYY (peptide YY)
- RBM15B (RNA binding motif protein 15B)
- RGS5 (regulator of G protein signaling 5)
- RPA2 (replication protein A2)
- RPL18 (ribosomal protein L18)
- SIKE1 (suppressor of IKBKE 1)
- SLC25A13 (solute carrier family 25 member 13)
- SLC3A2 (solute carrier family 3 member 2)
- SOX11 (SRY-box transcription factor 11)
- SSBP2 (single stranded DNA binding protein 2)
- ZNF132 (zinc finger protein 132)

Down-regulated or lower (18):
NR4A3 ARID1A GP2 CLCC1 EIF4B KRT10 BAD KRTAP9-9 CXCR5 KAT8 NR0B2 CDC16 DNTTIP2 BMP3 NRF1 WASHC3 CCDC92 NR0B1
